Carmustine-16 mg/kg in Corn Oil-Rat-Liver-1d
Rattus norvegicus, Enrichr library DrugMatrix

Set type: genes differentially expressed in rat or human cells and tissues after a compound
Resource: https://ntp.niehs.nih.gov/drugmatrix/

Up-regulated or higher (344):
A2m, Abhd14b, Acaa2, Acadm, Acat1, Acox2, Acsl4, Acsm2, Adh1c, Adtrp, Ahcy, Ak3, Akr1c3, Akr7a3, Alad, Ang, Anp32a, Anpep, Ap2m1, Apcs, Apoa2, Apoc1, Apoe, Asgr1, Asns,
Atp5f1d, Atp5mc1, Atp5mc2, Atp5mc3, Atp5pb, Atp5po, Atp6ap2, Atp6v1f, Azgp1, Bcap31, Bsg, Btf3, C13h1orf115, C1qb, C1qbp, C9, Ca3, Ca5a, Canx, Carhsp1, Ccdc47, Cd14, Cd302, Cdc42, Cept1,
Cfl1, Cideb, Cisd3, Clic2, Clu, Cmbl, Coa5, Copz2, Cox19, Cox5a, Cox7a2l, Cpb2, Cr1l, Creg1, Ctsc, Cuta, Cxcl1, Cxcl11, Cxhxorf38, Cycs, Cyp17a1, Cyp1a2, Cyp2a2, Cyp2c11, Cyp2c6,
Cyp2e1, Cyp2f4, Cyp4f6, Dclre1a, Dctpp1, Dcxr, Ddx27, Decr1, Degs1, Dhrs11, Dhrs3, Uox, Dpagt1, Dpys, Dram2, Eef2, Ehd2, Ehhadh, Eif2b4, Eif4a1, Eif4ebp1, Emc3, Ephx1, Erp29, Etfb,
Ethe1, F10, F5, Fads2, Fah, Fahd2a, Fcf1, Fcgrt, Fcna, Fetub, Fkbp1a, Fmo5, Foxa2, Ftcd, Fth1, Gadd45a, Gamt, Gars1, Gchfr, Gda, Gk, Glyatl2, Gnmt, Golga7, Grpel1,
Gspt1, Gsta2, Gstm1, Gsta3, Gtf2b, Guk1, Hadh, Havcr1, Hcfc1r1, Hmg20b, Hmgcs1, Hmgn1, Hpn, Hrg, Hsd3b7, Hspa8, Hspe1, Iars1, Idi1, Ipo7, Itih4, Kansl2, Kdelr1, Pnp, Klkb1, Kynu,
Lamp2, Lamtor1, Lamtor2, Lcat, Lhpp, LOC685548, Lrp11, Lyve1, Mal2, Manba, Marchf6, Masp2, Mat1a, Mbl1, Mccc1, Mdh2, Mgmt, Micos10, Mif, Minpp1, Mpnd, Mrfap1, Mrpl42, Mrps12, Mrps24,
Mtarc1, Mtarc2, Mtch2, Myadm, Ncln, Ndufa3, Ndufa5, Ndufb10, Ndufb11, Ndufb5, Ndufs7, Nedd4, Nedd8, Nfe2l2, Nipsnap1, Nipsnap3a, Nit1, Nme2, Nob1, Notch2, Nqo1, Nr1i2, Nrbp2, Nsun2, Nudt21,
Nupr1, Olig1, Orai1, Orm1, Osbpl9, Osgin1, Otc, Oxa1l, Park7, Pdia5, Pdlim1, Pemt, Pfkfb1, Pgam1, Phlda3, Plau, Plbd2, Plekhb1, Plg, Plk2, Pnrc1, Polr2i, Prdx4, Proc, Prodh1,
Psmb3, Psmc1, Psmc2, Psmd2, Psmd4, Psme1, Psme4, Ptgr1, Pttg1ip, Pxmp4, Pyroxd2, Rab29, Rack1, Rdh5, Reep6, Reln, RGD1561181, RGD1563521, RGD1564906, Rnasek, Rnf128, Rnf130, Rpl10a, Rpl12, Rpl18,
Rpl23, Rpl32, Rpl39, Rpl6, Rps10, Rps20, Rps3a, Rps6, Rraga, Rtl8a, Sar1b, Sccpdh, Sdc2, Sdcbp, Sdf2l1, Selenop, Serpina11, Serpina3c, Serpina3n, Serping1, Shfl, Shmt2, Slc10a1, Slc16a1, Slc22a18,
Slc25a20, Slc25a3, Slc25a33, Slc2a2, Slc37a4, Slc38a3, Slc3a2, Slc40a1, Smim14, Snrpel1, Sod1, Spc24, Spcs3, Spp2, Srd5a1, Srm, Srsf11, Ssna1, St3gal6, Stat3, Stmp1, Stradb, Sult1a1, Sult1e1, Swi5,
Tacr1, Tarbp2, Thnsl2, Timm13, Timm23, Timm8a1, Tmed10, Tmem205, Tmem53, Tmt1a, Tns1, Tpt1, Tram1, Trappc1, Trappc13, Trappc6a, Trim28, Tspan12, Tst, Ttc1, Tuba1b, Tubb4b, Tubb5, Txn1, Ubl4a,
Ubr7, Ugdh, UGT1A6, Ugt2b15, Upb1, Urod, Use1, Vdac2, Vnn1, Vps25, Vrk3, Wbp2, Xylb, Yipf5, Ywhah, Zeb1, Zfand6, Zfp36l1

Down-regulated or lower (256):
Aadac, Aadat, Abcb11, Abcc2, Abcc6, Abcf1, Abi1, Acaa1b, Acadl, Acly, Acsl1, Acsl3, Acss2, Adipor2, Adora3, Ak2, Akr1c14, Akr1d1, Alb, Aldh3a2, Amacr, Amfr, Apoa1, Apoa5, Asic3,
Tat, Atp5f1a, Atp5mf, Avpr1a, Baat, Babam2, C17h6orf62-ps1, C18h18orf32, C3, C4bpa, C4bpb, Capn15, Ccl6, Cd63, Cd74, Cdc50a, Cdv3l1, Cfap20, Cfi, Churc1, Ciao2a, Cisd1, Clta, Comt, Cops9,
Cox14, Cp, Cpn1, Cpt1a, Crem, Csad, Csrp1, Cth, Ctla2a, Cxcl12, Cyb5a, Cyp2c22, Cyp3a18, Cyp3a23-3a1, Cyp51, Cyp7a1, Dapk1, Dars1, Ddc, Depp1, Dmgdh, Dpyd, Dstn, Dus1l, Dusp2,
Ebp, Ece1, Eci3, Eef1b2, Egfr, Eif2s1, Eif5, Emc10, Erlin1, Fabp1, Fads1, Fasn, Fbp1, Fbxw5, Fdft1, Fyttd1, G0s2, G6pc1, Gbe1, Gc, Gck, Gemin6, Gfm1, Ghdc, Glod5,
Gls2, Gstt3, Gusb, Hacl1, Hadhb, Hal, Hao2, Herpud1, Hmga2, Hmgcr, Hnrnpa1, Hnrnpk, Hnrnpm, Hp, Hsd17b2, HSD3B, Hspa5, Ibsp, Il2rb, Inhbe, Insyn1, Ip6k1, Isca2, Itih3, Katnbl1,
Kcna2, Khk, Kmo, Ldha, Ldhal1, Lgals8, Lipc, LOC100125365, Lss, Ltap1, Macrod1, Maob, Map2k5, Map4k3, Mgat3, Mgat4b, Mgst1, Mrpl15, Mrpl16, Mrps23, Mrps5, Mrps7, Msmo1, Msrb1, Mvd,
Mvk, Nap1l4, Napa, Ndufb8, Nit2, Nlgn2, Npc2, Nptxr, Nr1h4, Nr3c1, Nrep, Nsdhl, Nt5e, Nudt4, P4hb, Pabir1, Pah, Papss2, Pawr, Pck1, Pdcd2, Pecr, Perp, Pfdn5, Pgk1,
Phb2, Pigr, Pklr, Pmvk, Pon1, Popdc2, Ppa1, Ppp1r3c, Prdx1, Prodh2, Prpsap2, Psma5, Pts, Puf60, Pxmp2, Rab11a, Rab5if, Ran, Rarres2, Rbis, Rbm10, Rdh16, Retsat, Rida, Rnf5,
Rnpep, Rpl10, Rps17, Rps19, Rpsa, RT1-Da, Scn4a, Scp2, Sdhb, Sds, Sec11a, Sec11c, Serpina3m, Serpind1, Serpini2, Sert1, Sigmar1, Slc22a1, Slc25a10, Slc25a25, Slc25a30, Slc27a2, Slc38a4, Slco1a1, Slpi,
Smad5, Smap2, Smpd1, Sparc, Ssr3, Stac3, Stard10, Suclg1, Sumo3, Tfrc, Tmed9, Tmem176a, Tmem256, Tmem50a, Tmpo, Tprg1l, Trap1, Tsc22d1, Tsku, Txnip, Ube2b, Ugp2, Uso1, Vapb, Vdac3,
Vkorc1, Vps29, Vps51, Vtn, Wbp1l, Ybx3
